# CPC014 HT29 6H-s1475-10.0

Organism: Homo sapiens
Source: Enrichr library LINCS L1000 Chem Pert
Set type: genes differentially expressed after treatment with a drug or compound
Resource: https://clue.io/

Up-regulated or higher (40):
- ADGRG1 (adhesion G protein-coupled receptor G1)
- ADH5 (alcohol dehydrogenase 5 (class III), chi polypeptide)
- ADK (adenosine kinase)
- ADSL (adenylosuccinate lyase)
- AGFG2 (ArfGAP with FG repeats 2)
- ANXA2P1 (annexin A2 pseudogene 1)
- ANXA2P2 (annexin A2 pseudogene 2)
- ATF7IP (activating transcription factor 7 interacting protein)
- BIN3 (bridging integrator 3)
- CAPN10 (calpain 10)
- CCNA2 (cyclin A2)
- CD40 (CD40 molecule)
- CREBBP (CREB binding lysine acetyltransferase)
- CRYZ (crystallin zeta)
- CYP1A2 (cytochrome P450 family 1 subfamily A member 2)
- DCAF11 (DDB1 and CUL4 associated factor 11)
- DDX47 (DEAD-box helicase 47)
- DHRS12 (dehydrogenase/reductase 12)
- DLGAP2 (DLG associated protein 2)
- DYNC1LI2 (dynein cytoplasmic 1 light intermediate chain 2)
- DYNLL1 (dynein light chain LC8-type 1)
- EBP (EBP cholestenol delta-isomerase)
- EIF3A (eukaryotic translation initiation factor 3 subunit A)
- ELK1 (ETS transcription factor ELK1)
- ERG28 (ergosterol biosynthesis 28 homolog)
- FAM163A (family with sequence similarity 163 member A)
- FLT1 (fms related receptor tyrosine kinase 1)
- GFPT1 (glutamine--fructose-6-phosphate transaminase 1)
- GNAI3 (G protein subunit alpha i3)
- GRK6 (G protein-coupled receptor kinase 6)
- ICAM3 (intercellular adhesion molecule 3)
- MTMR7 (myotubularin related protein 7)
- NR1H2 (nuclear receptor subfamily 1 group H member 2)
- OXA1L (OXA1L mitochondrial inner membrane insertase)
- PKLR (pyruvate kinase L/R)
- POLG2 (DNA polymerase gamma 2, accessory subunit)
- PRB1 (proline rich protein BstNI subfamily 1)
- PTK2B (protein tyrosine kinase 2 beta)
- ST3GAL5 (ST3 beta-galactoside alpha-2,3-sialyltransferase 5)
- TRIM13 (tripartite motif containing 13)

Down-regulated or lower (99):
ABCA6, ABCF1, ABHD2, ACAA2, ADAM23, AGFG1, AGFG2, AIF1, AIP, AKR1B1, ALX3, AMACR, AOX1, APOC2, AQP1, ARID4A, ATN1, ATP2B1, ATP2C1, ATP5F1D, ATP6V1E1, AURKA, BAHCC1, BBIP1, BHLHE40,
CA4, CARMIL1, CCL18, CCL5, CCR9, CDC40, CEP57, CHMP6, CLCNKB, CLPTM1, COBLL1, COL6A1, CPOX, CROCC, CYLD, DDIT4, DDX3X, DHRS9, DIP2C, DPP6, EDA, EHMT1, EIF2B3, EIF6, FAM149B1,
FAM153A, FGF5, FKBP4, FOLR1, FZD1, GABRE, GAD1, GART, GNA11, GRAMD4, GRM2, GRN, GZMM, H3C8, HAUS5, HDAC6, HGFAC, HLA-DMA, HLA-DRA, HNRNPAB, HSF1, IL4R, ITCH, JPT2, KCND3,
LINC00652, LINC01565, LPGAT1, MRPL19, MSH6, MTCL1, NALF1, NOS3, NRAS, NUDT21, NUP133, PGGT1B, PPP1CA, RFX5, SERPINA6, SH3BP5, SMNDC1, TCERG1, TIMM9, TMEM230, TNIP1, URI1, ZNF79, ZNHIT6
